Perturbed factor: SIX4 (DataSet_01_269)
Organism: Homo sapiens
Source: KnockTF
Method: differential expression after knockdown or knockout of a transcription factor or cofactor; direction is not given

Most changed genes, in the source's order (500):
CNTNAP2, RRM2, VTCN1, MLLT11, MAPK6, KRT86, CLDN1, PTGES, RALA, TGFA, TIPIN, ETS2, ALDH3B1, SIX4, MUC20, MALL, TNFSF10, TGFBR2, KPNA3, GNG12, STRADB, CACNB3, LAMC1, CCNE2, KRT15,
JAM3, ARHGAP1, WASF2, AMMECR1, YOD1, CHSY1, CLDN11, YES1, PAQR3, IL10RB, MYH10, SMARCC1, GBP2, FGD2, ANXA9, BNIP3L, TYW3, GFPT1, ID3, RAF1, FYCO1, WDFY1, CAPS, ACLY, PPTC7,
XPOT, RPIA, TRAPPC6A, MSANTD4, UHMK1, SLC41A1, CAND1, ARPP19, SSH3, NRAS, CHAC2, IFT172, MR1, SLC16A9, MTFR1, TUBG2, CPOX, BTG3, FAM171A1, C1QTNF6, IMPA2, TMEM71, AAGAB, KLF2, LIMCH1,
VBP1, RAC1, APIP, GTPBP4, KLHDC8B, GLIPR2, LOC100216001, PTAR1, CXXC5, MXD4, ZRANB1, CTSH, LRP11, ARHGEF5, RAB6A, HS1BP3, PLEKHA3, TMCO1, TMEM94, NYNRIN, SNORA10, SIDT2, NEMP1, TMT1A, HLA-DMA,
TMCO6, TPP1, RNF13, TJP3, SUMF1, GTF2E1, FOS, PDXP, GCHFR, JARID2, SELENON, APOM, TNFRSF14, IRF9, PARP14, JDP2, ID2, ARL6IP1, EIF4EBP2, P2RX4, F3, PHF11, LAMB2, B3GALT4, ACAD10,
RPRD2, EIF3J, GRAMD4, KBTBD11, DNAJB9, G3BP1, SERPINE2, TUBB2A, SPAG4, SLC24A1, WDR36, LXN, PEX19, HDGFL3, PEX11G, UCA1, CREB3L2, ZNF252P, RYBP, ILDR1, KBTBD8, NR1H3, SCHIP1, CYP1B1, MCM10,
ST3GAL6, FNDC3A, LOC388588, GPN2, CD164, BTBD2, CD47, WIPI1, HMGN1, IGSF3, TMOD1, RRAS, CLN3, ETV5, ZSCAN31, GOLPH3L, LOC401321, NUP43, CLDN3, RSAD1, CSRP1, ZNF706, POLR3G, DRAM1, RPS27L,
PICALM, PKIA, KLHDC9, CPA4, KIFBP, NBEAL2, PYCARD, ZZZ3, PTGR3, SCD5, ACTR1B, HSPB1, FBXO6, EPHX2, FOXQ1, FAR1, CHST14, IRS1, LEMD1, UBE3B, TUBA4A, TOM1L1, MUC16, PRRT3, BTN3A3,
CYP2S1, PAFAH1B1, ANAPC7, ENOPH1, BRMS1L, ARHGEF6, GNA13, A4GALT, SLC35A5, SCARNA16, KIFC2, PPP1R14C, HMGCL, IGFBP6, CDK6, TSPAN31, NEU1, CDC42, MKLN1, GFOD1, RNF170, PRSS8, TMEM187, PNRC2, RAB15,
MKRN1, VPS8, CYP1A1, SNORA64, RNF144A, WDR41, MAPRE1, PNMA2, PGM2, RARRES1, TAX1BP3, SLC2A12, PIK3IP1, IL23A, UCHL5, IL12A, NFKBIL1, PRR15L, CREB3L4, SCAMP2, FOXO4, DYNLT3, LMO2, MPV17L2, B3GALNT2,
CRIP1, C1QBP, CAPN5, TASP1, CDCA2, PTBP2, PPL, JPH1, CTPS1, UBA7, ABHD14B, PELI1, NECTIN4, KLHL24, PPP3CB, OSBPL11, TAF11, CRIP2, ZMYM6, OAF, PJA2, ABTB1, MGLL, DPH3, POLD4,
SNORD80, FBP1, CCNE1, FGF2, CLDN4, FAM234A, SGPL1, TRIM56, SRXN1, SOCS4, DHTKD1, DDX19A, BTC, MDK, SAR1A, VIPR1, YPEL3, SURF2, CCNB1IP1, IFI35, ZBED3, NIP7, SLC39A2, TTC31, PLEKHA1,
SNORD31, ARID3B, LARP4B, LAMA4, CRTAP, APLP2, LRTOMT, GDI1, PPAT, CRABP2, CTSB, E2F3, WDR77, ADNP, TOR1B, SUSD6, CHST4, HMOX1, SLC2A10, ZSWIM4, SLC25A46, CCDC74B, RTN4IP1, CCK, TMEM44,
AEN, PSMC3IP, PEDS1, DUSP1, GBP4, KLF9, BIRC3, MBOAT2, RTP4, GPR180, FUCA1, GCLM, PCTP, TCTN1, RASAL1, ADRB2, APOBEC3B, MSRA, ADA, HLA-E, KCTD17, KCNK6, MT1E, TSC22D3, VKORC1L1,
HMGB3, KRAS, HRK, NFKBIZ, GYPC, PAK1, NEDD4, DNAJC24, LZTS2, ACSF2, FNTB, EFCAB14, AIF1L, SFRP1, MAPK8IP3, KPNA1, TTC39C, BRWD1, SSBP2, PSMG1, KATNA1, ACTR1A, ZCWPW1, RARB, MBOAT1,
HSPBAP1, DENND6B, CCT2, PLPPR2, ZBED2, CD83, DCK, SMO, LPAR2, LOC645166, NMT2, STRA6, FBLN1, LITAF, SACM1L, DERL1, SLC27A3, DVL3, HBEGF, CTDSPL2, SNORA57, CDKN2D, STING1, SLC35A3, CNIH3,
NR2C2, ZDHHC16, UPP1, DSC2, ZFP36, NDUFB8, TXNIP, SDR39U1, GATA3, BYSL, CBLB, LOC643387, NICN1, CDC50A, TMEM158, KRTCAP3, SPAST, CXCL8, LCP1, RASA2, SNORA33, SCARNA18, RIPK4, DLX5, NAP1L1,
PLAU, CHORDC1, CABLES2, KCNK3, ORMDL3, BOLA1, CITED2, TNFRSF1A, LOC646214, IER5, IFIT1, EIF4G2, BEND3, NSF, CRY1, HBP1, SPTLC3, ID1, SGK3, TMC4, ENDOD1, ZFP90, PLAAT4, ILKAP, ARHGAP23,
PDCD10, CHURC1, SPSB1, LAMB1, FASTKD2, OIP5, LYPD6B, MAP3K11, ZNF219, DOK4, GNB2, EAF1, NT5E, LIN28B, ARL5A, GLB1L, CASTOR3P, ANAPC13, WSB2, PSMB9, TGFBI, ANAPC1, UBXN6, CUTC, ACSL1,
FCGRT, TMEM219, PIGS, CGB5, DPYSL3, MRPL49, MVP, LCN2, PPAN-P2RY11, CTNNB1, FAM111B, B3GNT6, FGFR1OP2, TFRC, FKBP10, ACSS2, SNAPC5, ENC1, TXNL4A, NOTCH1, ELF3, SAT1, IGFBP3, SPG11, KRT19
